Organism: Homo sapiens
Source: Harmonizome dataset LINCS L1000 CMAP Chemical Perturbation Consensus Signatures
Set type: small molecule perturbation
Association: gene-small molecule associations by differential expression of gene following small molecule perturbation
Measurement: gene expression by L1000 assay

Increased expression (268):
IL21R ASXL1 GPRC5C CHD1 PIN1P1 MARCHF6 IFI30 CCNT1 PHF7 PDGFA ATP1A3 IZUMO4 ERCC2 RPIA FLAD1 ST6GALNAC4 TEX14 POLG2 ASAP3 PEX5 ZNF79 CCDC70 IFI44 PRMT7 P2RX3
PDZD7 CDKN2B TNP1 TPSD1 DAG1 WRN MYH6 DUSP2 TNFAIP3 ACTL7B SNAI1 LTA TULP1 TMEM160 PPP6C BRINP3 NEDD9 CTSZ SOCS7 FNDC8 SSUH2 COLQ SLC38A1 FER ELN
HABP4 CEP85 PWWP3A SSTR5 CD3G TMPRSS2 PSME4 FZR1 USP19 OTUD7B LRRFIP2 GSDMD HDHD3 GMDS ACOT8 UROS NKX3-1 ARHGAP4 PKIA HNRNPUL2 MAP4K2 GAP43 GID4 JTB SNX11
IBSP CLPB EDIL3 RFX2 CLCN1 CHKA ATF7IP2 NMRK2 CBLB MAB21L2 BRDT PIGT PIGA MEF2A BBLN TH PARD6B NAALAD2 SORBS1 AKAP4 NAA10 LFNG DSE MYO9B TM7SF2
BSG GPR135 TNFSF9 PDGFB EGR1 MN1 TRAF4 AKAP8L ZNF473 MAP3K3 PDZD2 FBXO22 ENDOD1 CHPF AURKC OSR2 CENPO IRF7 DDN IL22RA1 PAGE1 ISG15 MAFK PYY2 POM121
FBXO24 RABAC1 CHGB NPHS1 DNASE1 TFPT ACSS3 BCL2L11 ARID3B IRF3 BRPF1 ACOT7 ITPKC EIF5B FAF2 AKAP13 MINDY2 HTRA2 PCDH1 ANPEP WDR62 CD79A RBMXL2 ARR3 RBFOX1
NOSIP HEYL AOPEP HS6ST1 KLHL24 VAMP5 AKR1C2 BLK PNPO DBH ABCD1 IFI44L IRX5 ABHD8 PAPSS2 HNRNPAB FHL1 ANO10 SNTG2 TRIM28 RAB14 KLK14 NUCB1 GPR32 ATXN2L
ZNF197 SURF2 TMSB10 NFKBIB ITSN1 MCUR1 POU3F4 EEF1A2 PRKCA HDAC5 JAM2 MAP4K1 INSL3 TBKBP1 CALM3 SPOCK2 TSLIG3A ASB6 ARHGEF3 SMG5 TCF15 FOXN3 GPC4 IFI35 DGKD
MAVS ARHGAP28 ATP2A2 NOVA2 GNRH1 IQSEC1 BTNL3 KANK3 CEMIP2 MAPKBP1 PRM1 KPTN DNAJB1 PJA1 DGAT1 PRKACG SST MBL1P GSN NEUROG1 S1PR2 BATF3 MX1 IRF4 NTRK1
ATF4 SLC19A2 WIF1 GNAT1 CYTH2 TDRD1 FBLN5 EPHA7 PTPRA TMEM259 PSMD4 IFI6 ARID4B PRKAA1 CERT1 BFSP1 SAP30L SGCA WDR41 GMPPA SWAP70 SMPD3 MYL7 DVL3 MYLK3
UBE2M NSMF ATP7A AQP4 L1CAM HOXC4 S100A4 PHKG2 ZBTB32 HMGCS2 APEH DCUN1D2 ATP1A2 NFKBIA DUX4L8 ASTN2 DAZL DHRS3

Decreased expression (272):
MSRA, ENOSF1, NETO2, ADGRA3, IFNA4, DENND2D, ZNF507, PTPN12, CLEC4E, EIPR1, TAS2R14, GFRA4, TRMT13, GLS2, IDO1, WDR45B, ZNF74, IFNA7, SIRAL2, GSAP, ZNF835, IFNA10, KCNJ2, DYNC1I2, GATAD1,
CXCR6, RALB, MEFV, MFSD1, ASPH, WASHC5, PPP1R9A, FPR2, LPA, TMEM248, KIR2DL4, CYP4F3, ZER1, TMEM11, CDC5L, NTS, TCERG1, NEU3, CA1, ANKRD34C, SCD5, CACNB2, SLC25A24, FAM149A, TLR8,
HAO2, ORAI3, PLAGL1, TPM1, IFNA14, NMBR, CST7, NR0B1, CDKN1B, MELK, DCTD, TRIM44, PLSCR4, GOLGA6A, USP29, ACVR2B-AS1, APOL1, APTX, KRTAP5-8, CPN1, STX4, ACO1, BMX, MRAP, ACSM3,
ZNF280A, AZF1, CYP2B6, OR52A1, PPP1R17, SPG21, FBXL5, PSMB2, SLC20A2, DPAGT1, P2RY13, TOP2A, RAC1, RNPEP, RPL38, TAS2R8, FADD, EOLA2-DT, TYMS, DHDDS, TCF12, GSTT2, CADPS2, MPL, GBE1,
PSMB6, OR7A5, COPS6, MPHOSPH6, CNKSR2, FN3KRP, CYP2C19, LDHB, G6PC1, LRRN2, LGALS13, CCND1, ZNF280D, KCTD20, DERA, ELOVL1, POLD3, MOGAT2, FAM20B, CD63, MC2R, POLR1HASP, DNMT1, OR2B6, VAV3,
ADAMTS6, REPIN1, BAZ1B, RRM1, UBE2I, CEP170, ANO1, MNDA, TMEM258, PRRG4, CFL1, TDRD12, STOML2, CLEC4M, CTDNEP1, MAPK1, MAGEF1, SNU13, CSN1S1, CCDC177, AP3M2, EPCAM, KRT10, ANP32A, TTC22,
PLA2R1, RFC4, MARCHF1, DEK, ZBED5, HLA-DOB, THNSL1, ERMAP, M6PR, SMCHD1, BCHE, VDAC3, CEBPD, CTAGE1, PSMA7, IFNB1, PHKB, MOG, KRIT1, KCNJ10, CYP4A11, RPS6KA5, CNR2, TRIT1, EIF3H,
SEPTIN9, PDGFC, SLC5A7, GNAT3, KCNN2, METTL9, ELK4, KIR2DL1, NME8, PRC1, VEGFA, IFT46, CCL7, RUFY3, CEP170B, NAE1, UBE2E3, CCR2, GLIPR1, PID1, OPA1, TASOR2, ADRA1D, CCDC91, ADAM9,
ATM, CNPY2, TAAR2, CDC16, CYFIP1, LINC00667, PIK3CG, WDR82, TWF1, DPY19L2P2, YES1, DLG2, MMACHC, PPA2, LEPROT, PAX4, ISLR, IKBKB, TDP2, TNMD, TMEM134, TYW1, EIF4H, UMPS, ZMYM4,
ERLIN2, HOXB6, ZNF135, ZNF287, ANXA7, GGA2, CSF3R, NEMF, MCFD2, API5, MUC7, MCM3, SERPINB10, HDHD5, ATG10, TLR1, PLPBP, FMO1, KRABD4, SMO, HPF1, MRPS18B, ATP5MG, RAB36, PARP16,
MTARC1, EGLN1, SLC13A3, ETV1, SLC22A6, ICMT, CBLN1, SNRPD1, ARL2BP, EIF3E, NELFCD, KDM8, SDCBP, SRPK1, HTN1, CSF2RB, C3AR1, CREBL2, CUL4A, SRI, NSMAF, DPYD

Gene set: BRD-K17065706
